ATF6 INDUCED MOUSE GSE8322 CREEDSID GENE 1473 UP
Mus musculus (genes given as human orthologs), ChEA3 benchmark signatures

Content: genes that go up after a single transcription factor is knocked out, knocked down or overexpressed (GEO study)

Genes (313):
RPL22, TMED2, RPL4, PDHB, VDAC3, DYNLT3, NDUFB3, CD36, RPS20, MTX2, ATF4, GRN, EIF3E, ALDH6A1, AZIN1, H2AZ1, LAPTM4A, NEAT1, RAB18, RPS26, SSR3, PRDX1, H3-3A, RRAS2, RPL8,
RNF115, FABP4, PDIA3, PRDX3, NDFIP1, PDLIM5, RBBP7, FAR1, NNT, SERINC1, PDCL3, UGP2, MDH1, EMC2, RPL13A, SELENOF, SUMO2, RPL15, SLC25A4, TOMM20, RPL36A, RAB5A, PPM1B, HADHB, CCT2,
DDX5, ACTR3, NDUFS1, ERO1A, ARL1, CYCS, HMGN1, SNAP23, HERPUD1, XPO1, GYG1, TAF13, TPM4, CCNG1, TAX1BP3, RHOA, CAPZA2, ANXA5, PSMA5, COX6C, H2BC4, FHL2, H1-2, TRAPPC6B, CORIN,
IER3, CETN3, RPS15A, POLR2G, MALAT1, MBNL2, CALM2, GINM1, MYL12A, SARNP, IFRD1, COXFA4, RPL35A, COL3A1, TUBA1B, CD164, RPS27A, DAZAP2, RPS7, SPCS3, DHX15, POLR3K, MGP, ADK, PSMD12,
USP28, CYB5A, B2M, RPS24, HSPE1, SNX2, RAB1A, UBE2E1, HSPA8, RAP1B, ACADM, RTN4, RPL11, PNO1, ACTG1, ACAT1, PPA1, ISCA1, UQCRC2, MMADHC, CHCHD2, PAICS, MANF, CCL2, SUCLA2,
SH3BGRL, PACSIN2, RPL34, CALU, CCT6A, FKBP3, MORF4L1, METTL9, SAR1B, NDUFA5, RPS5, VBP1, CAV1, HSPA5, RABGGTB, NME2, QDPR, PDHA1, SPP1, SRP19, PCNA, SKP1, HPRT1, DEK, UBA3,
HNRNPA2B1, EEF1A1, ANKRD1, PSMC6, HSP90B1, EIF5, PSMA4, OTUD6B, HNRNPK, RHEB, RPL36AL, ETFA, VTI1B, PSMA7, PLN, SRP14, SUB1, SCP2, DSP, ARPC3, PTMA, PSMD14, NPM1, HMGB1, PGK1,
PSMD6, DNAJB4, HNRNPA3, DSTN, UQCRFS1, CCN2, MORF4L2, DCN, MT2A, GSN, H2BC13, NCKAP1, TNFRSF12A, SPTSSA, TBCB, MYL6, GJA1, RPL10, CTSS, DNAJC3, LPL, LAMTOR5, CD81, APOO, RPL21,
COX17, APOBEC2, DLD, OAZ1, EIF4A2, DBI, H3-3B, LILRB4, CTNNA1, MICOS10, RPL5, RPS25, UQCRB, NUCLEOLIN, PHYH, EHD4, PRKAR1A, CDC42, MSN, PKIA, MFF, ESD, TIMM17A, RCAN1, CS,
RAN, RPL14, PSMB4, PSMA3, PPIA, VPS35, DNAJB11, GHITM, ADAM9, GSTO1, PIN1, RRAD, RPS23, SLMAP, PPP1CB, RPL35, RPS27L, SEPTIN7, HNRNPF, CKMT2, SRSF5, RGS5, TMEM70, PRNP, FHL1,
RAP1A, RPL39, CACYBP, NPPB, OAT, GADD45G, SDCBP, TMSB4X, CEP20, CCDC90B, GOT1, RPL6, CPE, NDUFB6, HSP90AA1, NPPA, PICALM, IDH3A, RAB2A, CSRP3, POMP, KPNA2, EIF1, PSMA2, IVNS1ABP,
CNBP, ERH, RPL3, DMXL1, LAMP2, SOCS3, GVINP1, EIF2S2, DNAJB9, HNRNPDL, PDIA4, CAT, RHOQ, NEXN, HMGCS1, RPL23, VCP, MRPS33, RPL9, GCSH, EIF4A1, RPL7, CFL2, NPTN, TIMM23,
RPL12, SNRPE, SRGN, CANX, SEM1, HSPD1, IMMP1L, CLIC5, HINT1, LUM, MCTS1, SMPX, PDIA6
